CPC006 SKMEL28 6H-16-hydroxytriptolide-0.08
Homo sapiens, Enrichr library LINCS L1000 Chem Pert

Set type: genes differentially expressed after treatment with a drug or compound
Resource: https://clue.io/

Up-regulated or higher (97):
- AAK1 (AP2 associated kinase 1)
- ACOT9 (acyl-CoA thioesterase 9)
- ADAM20 (ADAM metallopeptidase domain 20)
- ALDH1A3 (aldehyde dehydrogenase 1 family member A3)
- ALDH6A1 (aldehyde dehydrogenase 6 family member A1)
- ALMS1 (ALMS1 centrosome and basal body associated protein)
- APMAP (adipocyte plasma membrane associated protein)
- APOF (apolipoprotein F)
- ARHGAP19 (Rho GTPase activating protein 19)
- ARHGAP22 (Rho GTPase activating protein 22)
- ARIH1 (ariadne RBR E3 ubiquitin protein ligase 1)
- ATP6V0A2 (ATPase H+ transporting V0 subunit a2)
- BAHD1 (bromo adjacent homology domain containing 1)
- BAZ2B (bromodomain adjacent to zinc finger domain 2B)
- BCKDHB (branched chain keto acid dehydrogenase E1 subunit beta)
- BLNK (B cell linker)
- BTF3P11 (basic transcription factor 3 pseudogene 11)
- C1QA (complement C1q A chain)
- C2CD2L (C2CD2 like)
- C6orf62 (chromosome 6 open reading frame 62)
- CAB39 (calcium binding protein 39)
- CACNA1I (calcium voltage-gated channel subunit alpha1 I)
- CACNA2D1 (calcium voltage-gated channel auxiliary subunit alpha2delta 1)
- CCDC85B (coiled-coil domain containing 85B)
- CCNC (cyclin C)
- CCND2 (cyclin D2)
- CCR3 (C-C motif chemokine receptor 3)
- CD320 (CD320 molecule)
- CD55 (CD55 molecule (Cromer blood group))
- CD68 (CD68 molecule)
- CDC14B (cell division cycle 14B)
- CDH8 (cadherin 8)
- CDK10 (cyclin dependent kinase 10)
- CENPS (centromere protein S)
- CFAP298 (cilia and flagella associated protein 298)
- CHCHD7 (coiled-coil-helix-coiled-coil-helix domain containing 7)
- CHML (CHM like Rab escort protein)
- CNOT8 (CCR4-NOT transcription complex subunit 8)
- CNTNAP1 (contactin associated protein 1)
- COCH (cochlin)
- CPA2 (carboxypeptidase A2)
- CRYGA (crystallin gamma A)
- CRYGB (crystallin gamma B)
- CRYGC (crystallin gamma C)
- CTBP2 (C-terminal binding protein 2)
- CXCR3 (C-X-C motif chemokine receptor 3)
- CYP51A1 (cytochrome P450 family 51 subfamily A member 1)
- DGKE (diacylglycerol kinase epsilon)
- DHX29 (DExH-box helicase 29)
- DNASE2 (deoxyribonuclease 2, lysosomal)
- DNTTIP2 (deoxynucleotidyltransferase terminal interacting protein 2)
- DPT (dermatopontin)
- DRD1 (dopamine receptor D1)
- EIF4B (eukaryotic translation initiation factor 4B)
- FUBP1 (far upstream element binding protein 1)
- FXR1 (FMR1 autosomal homolog 1)
- FZD1 (frizzled class receptor 1)
- GAPDH (glyceraldehyde-3-phosphate dehydrogenase)
- GGTLC2 (gamma-glutamyltransferase light chain 2)
- GH1 (growth hormone 1)
- HEMK1 (HemK methyltransferase 1, mitochondrial release factors N(5)-glutamine)
- HLA-B (major histocompatibility complex, class I, B)
- HOOK2 (hook microtubule tethering protein 2)
- ICAM2 (intercellular adhesion molecule 2)
- IDH3A (isocitrate dehydrogenase (NAD(+)) 3 catalytic subunit alpha)
- ITGA8 (integrin subunit alpha 8)
- KAZALD1 (Kazal type serine peptidase inhibitor domain 1)
- KCNA2 (potassium voltage-gated channel subfamily A member 2)
- KCNJ12 (potassium inwardly rectifying channel subfamily J member 12)
- KCNK10 (potassium two pore domain channel subfamily K member 10)
- KIR3DL1 (killer cell immunoglobulin like receptor, three Ig domains and long cytoplasmic tail 1)
- LIPA (lipase A, lysosomal acid type)
- MAP2K2 (mitogen-activated protein kinase kinase 2)
- MTMR7 (myotubularin related protein 7)
- NAP1L1 (nucleosome assembly protein 1 like 1)
- NCR3 (natural cytotoxicity triggering receptor 3)
- NOL3 (nucleolar protein 3)
- NPAS1 (neuronal PAS domain protein 1)
- NPTN (neuroplastin)
- NUBP2 (NUBP iron-sulfur cluster assembly factor 2, cytosolic)
- P2RY14 (purinergic receptor P2Y14)
- P2RY2 (purinergic receptor P2Y2)
- P4HA2 (prolyl 4-hydroxylase subunit alpha 2)
- PDE4DIP (phosphodiesterase 4D interacting protein)
- PPFIBP2 (PPFIB scaffold protein 2)
- PPIA (peptidylprolyl isomerase A)
- RAD50 (RAD50 double strand break repair protein)
- RASGRF1 (Ras protein specific guanine nucleotide releasing factor 1)
- RBCK1 (RANBP2-type and C3HC4-type zinc finger containing 1)
- STUM (stum, mechanosensory transduction mediator homolog)
- STX1A (syntaxin 1A)
- TANK (TRAF family member associated NFKB activator)
- TEF (TEF transcription factor, PAR bZIP family member)
- TMEM268 (transmembrane protein 268)
- ZBTB24 (zinc finger and BTB domain containing 24)
- ZKSCAN4 (zinc finger with KRAB and SCAN domains 4)
- ZSCAN12 (zinc finger and SCAN domain containing 12)

Down-regulated or lower (85):
CUL5, DHRS7, ARHGAP28, PPP1R14B, PPP1R17, FN1, NRIP3, KCNA6, CYLD, CHPT1, PDIA3, ADD3, ZNF10, ATN1, UBQLN2, HTATSF1, ELAVL1, LSM14A, KLC2, CD6, KIF14, ASAP3, ATP2C1, CRB1, ARHGAP25,
ATXN7L1, ARPP19, TMEM97, DNAJB5, ABCD3, AGK, ACRV1, DPF2, SUV39H1, PTPRK, ACAA1, JADE2, PPWD1, OTOF, NPM3, DCAF8, FGA, STAT5B, NPR2, TCERG1, DDX31, BAZ2A, ASB4, COIL, FAM234B,
CYP2A7, BCLAF1, BHLHE40, CCHCR1, CASP10, NRG1, FOXG1, ADCY2, GUF1, KLHL21, EDA, SH3BP5, ADH5, SOX11, ALX3, ANKRD36BP2, FAM149B1, SMNDC1, CHD7, BRD3OS, NPM1, HDAC6, MACF1, GATA3, CBFA2T2,
PTK2B, RPIA, APEH, MAP2K3, RMC1, ZNF821, CLCNKB, CHRNG, EGFR, CA4
